Gene list: Setd5-Coordinated Adaptive Targeted Therapy GSE142046 2
Species: Homo sapiens
Database: Enrichr library RNAseq Automatic GEO Signatures Human
Study: GSE142046
Set type: genes differentially expressed between conditions of a GEO RNA-seq study

Up-regulated or higher (250):
ABCE1, ABCF2, ABL2, AC010970.2, AC013461.1, ACTA1, ACTA2, ACTC1, ACTN2, ADCY1, AFG2A, AKR1B1, ALCAM, ALDH1A1, ALDOB, AMD1, ANKRD1, ANKRD52, ANXA3, ANXA8L1, AP000769.1, ARHGEF5, ARL10, ATIC, ATP11C,
ATP1A1, ATP1A2, ATP2A2, B2M, BAZ1A, BCLAF1, BDP1, BIRC6, BSG, BTAF1, CAVIN2, CCN1, CCN2, CCT3, CDK8, CERT1, CES1, CGNL1, CKM, CKMT2, CLCN5, CLOCK, CLUH, CMYA5, CNBP,
CNN2, CPEB2, CPS1, CRIM1, CSRP3, CTD-2643K12.1, CTPS1, DDX21, DDX27, DDX3X, DES, DHX33, DIS3, DKC1, DNAJC2, DNAJC25-GNG10, DOCK8, DSP, DST, DSTN, DUSP4, EAF1, EHD4, EIF3A, EIF3J,
EIF6, ELFN1, ENC1, EPHA4, EPS8, ESD, ESF1, ETF1, ETS1, FABP3, FAM13B, FEZ2, FHL1, FITM2, FLRT3, FSTL1, FTSJ3, GJA1, GNL3, GRK6, GSPT1, GTF2H1, GTPBP4, HIPK2, HMGA2,
HPD, HSPB1, HSPB6, HSPB7, HSPH1, IFRD1, IFRD2, INHBA, IPO7, KIF21A, KMT2D, KRT18, KRT18P20, KRT18P4, LARP4, LATS2, LRP2, LRRC59, LYAR, MAK16, MB, MCL1, MDN1, MED13, MSN,
MT-ATP6, MT-CO1, MT-CO2, MT-CO3, MT-CYB, MT-ND2, MT-ND3, MT-ND4, MT-ND4L, MT-ND5, MTDH, MTMR10, MYBBP1A, MYBPC3, MYH7, MYL2, MYL3, MYO1C, MYOM1, MYOM2, MYOZ2, MYZAP, NAA15, NAA25, NAT10,
NEBL, NLE1, NOC3L, NOMO2, NOP14, NOP2, NOP58, NPNT, NRAP, NRG1, NT5C2, NUCLEOLIN, NUP153, OBSCN, ODC1, OTUD4, PA2G4, PABPC4, PDK4, PHGDH, PIEZO2, PIM3, PLK2, PLN, PMEPA1,
POLR1A, POLR1B, POLR3D, PPA1, PRMT5, PTDSS1, PTGDS, PTGS2, PTPRB, PTPRD, PUM3, PUS1, PUS7, PUS7L, RAB30, RASAL2, RBM27, RDH10, RIMS2, RPL6, RPL7P14, RPL7P57, RPS6, RRP12, RYR2,
SELENOI, SEMA3C, SERPINB8, SERPINC1, SERPINE1, SKA1, SLC11A2, SLC12A2, SLC20A1, SMG5, SORBS2, SPEN, SRF, SRGAP3, SRM, SYNE2, TAGLN, TCAP, TCP11L1, TEAD1, TENT4B, TFRC, THBS1, TINAGL1, TMED5,
TMEM158, TNFRSF21, TNNC1, TNNI3, TNNT2, TOMM70, TPD52L1, TRMT6, TSLIG3A, TSR1, TTN, UPF2, USP15, USP31, UTP4, WDR12, WDR43, WDR74, WDR77, WWC1, XIRP1, XIRP2, XPO4, XPO5, ZBTB20

Down-regulated or lower (250):
ABCA2, ACAT2, ACSF2, ACSS2, ADAM10, ADAMTS7, ADGRL1, ADIPOR2, AEBP1, AGBL5, AHDC1, AK4P3, ALDH18A1, ALDOA, ALDOAP1, ALDOC, ANXA6, APBB1, APLP1, APLP2, AZIN2, BCL9L, BHLHE40, BHLHE41, BNIP3,
BNIP3L, BNIP3P1, BTG1, C1orf198, CACNA1G, CALCOCO1, CAMK2B, CAPN5, CCDC18, CCNG2, CCNI, CCNL2, CD81, CIC, CLCN3, CNTNAP1, COL16A1, COL1A1, COL27A1, COL4A5, CORO2B, CORO6, CRELD1, CROCC, CRY2,
CYP51A1, DDAH2, DDIT4, DDX17, DLG4, DNM1, DYRK1B, DZIP3, EBF4, EGLN1, EGLN3, ERO1A, ESYT1, EVPL, FADS2, FAM114A1, FAM171A2, FASTK, FDFT1, FGF11, FHOD1, FMNL1, FMNL3, FOXO3, GALK1,
GAPDHP44, GDI1, GIGYF1, GLRB, GPI, GPR153, GRIK5, GRINA, GSE1, GTPBP2, GYS1, H1-10, HDAC5, HK1, HMGCR, HMGCS1, IDH1, IFT122, INSIG1, IQSEC2, IRF1, IRF2BP2, IRF2BPL, JAG2, JDP2,
KDM3A, KDM5B, KDM6B, KDM7A, KIF21B, KLF2P4, KLHL24, KMT2E, KRT19P1, LAMB2, LDHAP7, LENG8, LIX1L, LLGL1, LONP1, LOXL2, LRP1, LRP4, LSM14B, LSS, LTBP3, MAGED1, MAGED2, MAP2K1, MAP4K2,
MARCHF9, MARCKS, MBD6, MED25, MEF2C, MINDY2, MNT, MOV10, MPP2, MXD4, MXI1, NADK2, NAGLU, NCAPD2, NFKBIA, NISCH, NLGN2, NPEPPS, NR2F1, NREP, NRXN2, NUMBL, OGA, OGDHL, OGT,
P3H4, P4HA1, P4HA2, PCIF1, PCK2, PDCD4, PDE4A, PDGFA, PDK1, PER1, PFKL, PFKM, PFKP, PGAM1, PGAM1P2, PGK1, PGM1, PHTF1, PIK3R2, PITPNM1, PLD2, PLEKHA2, PLOD2, PLPPR2, PLXND1,
PNRC1, POLR3GL, POU6F1, PPARD, PPM1E, PPME1, PRPF40B, PTK7, PTMS, PTPRA, PTPRS, RALGDS, RALGPS2, RARA, RCOR2, RFX1, RHOB, RIPOR1, RSRP1, SCARF2, SCDP1, SELENBP1, SEMA3F, SEMA4G, SEMA6C,
SIPA1, SKIC2, SLC16A3, SLC2A1, SLC2A8, SLC9A5, SMARCA2, SMTNL2, SORBS1, SORT1, SOX9, SPEG, SQLE, SSBP3, ST6GALNAC6, STAT5B, STXBP1, SYNGAP1, TBL2, TCF7L1, TEF, TENM4, TGFB3, TIA1, TMEM151B,
TMEM94, TNIP1, TNS2, TOB1, TRERF1, TRIM7, TRIOBP, TSC22D4, UNC119, UNC13A, VEGFA, VHL, VLDLR, VPS37D, WDR19, WIPI1, WLS, WNT10B, WNT7B, WSB1, XYLT2, ZCCHC24, ZFPM1, ZNF395, ZNF608
